# LJP008 A549 24H-I-BET-1.11

Organism: Homo sapiens
Source: Enrichr library LINCS L1000 Chem Pert
Set type: genes differentially expressed after treatment with a drug or compound
Resource: https://clue.io/

Up-regulated or higher (9):
- CAB39 (calcium binding protein 39)
- CCDC85B (coiled-coil domain containing 85B)
- CIRBP (cold inducible RNA binding protein)
- CXADR (CXADR cell adhesion molecule)
- HTRA1 (HtrA serine peptidase 1)
- KRT14 (keratin 14)
- KRT5 (keratin 5)
- POLG2 (DNA polymerase gamma 2, accessory subunit)
- PTGDS (prostaglandin D2 synthase)

Down-regulated or lower (45):
DCLK1, FGB, DKK1, IGFBP3, SNAP25, ALDH1A3, IGF2BP3, EGR2, PCOLCE, NTS, GLRX, MEIS2, NRP1, SLC4A4, CMAHP, PTGS2, HMOX1, RECQL, TNFAIP6, EFS, GULP1, C5, RGS2, FLRT3, CEACAM6,
LPAR1, VCAN, TFPI2, RAP1GAP, GUCY1B1, EDN1, AKAP12, ISL1, VDAC1, CXCL8, FGG, CYP1B1, PENK, MLPH, ACTA2, RNF128, RDX, CYB561, CCL2, ARL4C
